Gene set: BRD-K66311249
Species: Homo sapiens
Database: Harmonizome dataset LINCS L1000 CMAP Chemical Perturbation Consensus Signatures
Set type: small molecule perturbation
Association: gene-small molecule associations by differential expression of gene following small molecule perturbation
Measurement: gene expression by L1000 assay

Increased expression (312):
RPS3A, LRPAP1, RPS15A, GADD45A, FGB, SERPINA4, NR1I3, FAM153A, SPP2, LGALS8, ORM1, CYP2D7, EMILIN1, TRIM17, MAT1A, SEC61B, RGS13, AFM, F11, PYCR1, ATP4B, CPN2, ATP1B1, CFHR5, KIF26B,
LGI2, CYP2C9, SLC27A5, F12, HSD11B1, DDX1, APCS, MASP2, MYCN, BAAT, CTDSP2, ZGPAT, APOH, PROC, AGXT, NDUFB6, NRG1, SLC10A1, C8A, CCL16, AMBP, PON1, CHN2, SH2D1A, NDUFA6,
HAO1, NDUFB8, SLC34A1, NTSR1, SLC2A2, NENF, EML3, RBX1, F2, SLC22A7, HOXC5, KNG1, MRPL35, PCDHGB5, FKBP14, COL2A1, TM4SF4, SLC11A2, PRRX2, SUCLG1, APOC3, FGL1, CSNK1A1, SLC22A1, CD8B,
GLRX, PLG, FGA, CYP4F2, F9, CYP2C8, H2BC5, AQP9, TMEM258, RPS15, PPP1R1A, IGFALS, TENM1, RUVBL1, POP4, PDE1B, GLYAT, CFHR2, MUC6, GALE, CR1, CRYAA, FKBP2, NHERF4, ITIH1,
RPS14, CBLIF, ACTN2, GLYR1, C8B, UGT2B15, RDH16, EYA1, SAA4, SERPINC1, MLXIPL, GRAP2, G6PC1, IDS, HOXC11, KRT81, ESRRA, ST3GAL6, CAMKV, APOF, ABCC9, RPS6KA5, GRHPR, CALB1, NR0B2,
HNF4A, STEAP1, MTMR6, KCNJ8, PAH, GTF2A2, ABCG5, PROZ, HPX, ADAMTS13, GCNT1, HOXA1, ALG5, C6, MVB12B, ATP5PF, MCUB, TM2D1, CYP2E1, ANKHD1, TMPRSS6, ELOVL6, NDUFS3, HNF1A, AMPD1,
COMMD3, ALB, HMX1, STMN4, LIPF, CD3G, COXFA4, SNRPA1, H1-2, AKR1C4, SCRG1, HAO2, RNF7, TFR2, STMN1, SEC23A, C2, DUSP11, ASGR1, BHMT2, SAA3P, GMFG, SLC1A6, ANGPTL3, PTPN22,
PSMA7, TRIM25, APOB, SLCO1B1, TREH, BCHE, SLC13A3, DLK2, POLR2J4, DHFR, SH3GL3, IL16, CLDN14, CFHR4, AKR1D1, ACTL8, HGFAC, CAB39, IGFBP1, RFC3, PPP1R2C, SEMA6C, MBL2, MST1, AHSG,
HPD, PPWD1, PIK3C2B, MYD88, EMC7, MAGOHB, CLMN, BMP6, PSMA5, TDO2, SSBP2, SERPINA10, EXOSC8, FTCD, MTTP, NRN1, CYP27B1, LAMTOR5, LECT2, GABRA2, RGS14, GCKR, MORN1, SERPING1, ENY2,
POLE3, SNRPB2, UGT2B4, PAM16, RGS2, CYP1A2, TEX30, PSMB2, MRPS10, MTCH2, ATP5MG, MRPS31, TMED10, CNMD, BARX1, CLPX, CNIH4, VTN, PPID, PCDHA9, GNB3, TNFSF8, P2RY10, ALDH8A1, PPP1R16B,
GVINP1, HPR, TSG101, HYAL1, RAPGEF5, A1CF, IDH3B, WDR26, GCGR, PSMB7, IGFBP2, UPB1, NOTCH4, LINC01260, APOA2, MCM3, LAMB1, SLC6A15, PAPSS1, CPB2, CD2, LGALS14, GABRR2, ZNF646, AP3S1,
INHBC, GPR162, DAPK2, GDF2, COL9A3, CETN3, DSG2, HAAO, PPIEL, SS18L1, MAN1A2, RPS21, SLC12A1, UNC5C, FRZB, ZNF215, N4BP2L2, SPINK2, MPC2, GPR37, HOXC10, SMTN, DR1, FOLH1B, OGDHL,
MSRB1, SLC43A3, KHK, RPS6KB2, RAB40C, APBB3, SLC16A7, FAM66D, GJC2, SDHB, PREB, CYP3A4

Decreased expression (262):
PGLS, MGST2, FIG4, CPLANE1, PNPLA4, ZFP2, ASTN2, KCNK3, AP3B2, RNASET2, HLA-DPA1, SFMBT1, LRRC8E, PHLPP2, ELAPOR1, ZNF639, ANOS1, CXCR4, RAB8A, HNRNPU, GEMIN8, ECM1, HLA-DMA, TMLHE, ZBTB24,
STAC, ACOX3, TRIM16, CCDC22, ARHGEF18, ZCCHC2, ATP2C2, ATP9B, RBM47, FLT3, HMHB1, PPP3CC, SETD4, GRIA4, TRHR, HLCS, SLC35A2, BRINP2, MSH6, NEK4, PPFIBP2, CCDC7, ZNF23, CDC42EP4, RRAD,
HLA-DRA, MAPK13, IGLL1, SRR, ANKRD26, NSD2, TRAF3IP2, R3HDM1, FZD5, DCLK2, CER1, OR2B2, CD86, TEX41, WFDC1, ZNF419, UST, DIO2, ALDH3B2, NR3C2, SERPINB1, SNX24, ZSCAN18, RPGRIP1L, MDN1,
ALDH5A1, FBXW10B, CYP11A1, EPS15L1, TNFRSF11A, ZNF304, NRXN1, TSPYL1, PEX6, TPK1, ATP5MC2, TRPM1, MAN2B2, CLCA4, TTC39A, ANKRD13C-DT, PTEN, DYNC2LI1, TP53, ITIH5, TENM4, RET, URB1, CLIC3, PRKN,
COL4A3, VSIG10, TPH1, SMARCAL1, RAB3B, SUOX, FTO, ORC2, FRAT1, CNGA3, CEP68, VPREB1, LRIG1, APPL1, TUBGCP5, SPINK5, CANT1, KCNQ1, PSG7, HLA-DRB6, CD74, CYFIP1, MICAL1, ARMC9, DOP1B,
DAB2, ABCF3, SSPN, MCM9, SDHA, CTSE, PER3, NBEA, CRNN, SPATA7, ZNF134, MAPK7, STX4, CLN3, LPCAT1, LPAR6, STARD7, CCDC91, AKR1B1, TLK2, ADAT1, FOXF2, ZNF14, CACNA1D, CTNNA2,
SOAT1, MCOLN3, SLC9A7, ASTN1, NONO, EMP2, RUFY1, VPS13B, KIF16B, MAP3K9, JRKL, ZNF185, TBXA2R, CDK5R2, RNF128, MYOF, GP5, MBD5, MYH10, TMEM268, KRT84, DHRS12, BAG5, PPARD, TYRP1,
STXBP2, CFDP1, ABCA11P, LUZP2, MLH3, L1TD1, RAI2, LAMA3, CDK16, CEP83, DZIP1, C8orf33, NLGN1, FBXW4P1, PPP1R13L, CTPS2, CCDC92, CHGA, SCRN3, DENND2B, TRAK1, SNTB2, DNAH2, CD207, MYL9,
KCNK12, B3GALNT1, BMPR1A, GM2A, MORC4, MEGF8, VPS13D, BCOR, SLC15A3, VDAC1, SFTPD, ADM, SIPA1L1, CREBL2, ENDOU, AKAP12, TBX3, TUBB4B, SPRY2, VPS9D1, LAMA2, CHGB, RPL28, LGALS3BP, DENND2D,
SIDT1, NQO1, PLP2, DLG5, TRPV1, SLC48A1, PLAAT2, VCL, HLA-DQA1, PAMR1, RIMS2, ZBTB43, BDNF, LY86, HIGD1B, CCNJ, DRD3, ARAF, CD302, UPK2, PRSS16, ZNF432, RAD51B, PCDHB1, PNMA2,
LINC01278, METTL2B, DALRD3, SGCG, SETD6, SLC16A6, HEG1, ITSN1, TSR2, ZNF468, DCAF17, ULK4
